# MAP3K8 knockdown 96h A375

Organism: Homo sapiens
Source: Enrichr library L1000 Kinase and GPCR Perturbations
Set type: genes differentially expressed after knockdown, knockout, mutation or overexpression of the named gene
Resource: https://clue.io/

Up-regulated or higher (300):
MAGEB3 CIRSR MAML3 ALX4 IFNW1 GJC2 FEM1B KRT3 LINC02249 SMNDC1 MAG MROH9 HS3ST3B1 TRIM15 NFKB2 KCND3 PPARA TNS1 AVPR2 AMELX NR5A1 CEP290 ZFR2 PPY2P AQR
PNMA2 CRYGB TRAPPC6A ELOA2 SCRT1 TNP2 MEGF6 HCG4 P2RX3 LOC220077 OPN1SW C3orf36 SLC25A30 LILRB5 IGH ZSWIM8 ZMAT5 MYH14 LOC100130741 CNPPD1 KCNC2 C2CD2L SPTLC2 STAM2 CHRNA4
IFT27 PDE6A ZPR1P1 GNL1 RABEPK MGC4859 RS1 USP49 ARHGAP1 MC3R POLL PHKG2 PTPRH RAB40A DHDDS MLLT1 ZKSCAN5 CFAP43 FBXW10B ZNF280B RPS23 LBX1 KCNV2 PDGFB UBR2
PCDH11X SLC2A4 LAMA4 GTPBP10 SHBG TEK CTAGE11P TSG101 NRDE2 AGFG2 PLA2R1 TRBC2 AGPAT4 BICRAL PCDHA10 ZNF214 HNF4G PNPLA2 CASKIN2 CTAGE1 H3-4 BTK ACR GUK1 CNGB1
GPR4 TAF1C RAB9BP1 OSBPL7 SCN7A EFNA2 HR AFDN GALR2 ZNF80 MGAT5 GRK1 SSTR3 PLSCR2 TONSL C1orf35 P2RX2 LCOR SLC22A17 NOTCH1 FGF8 ACOXL NPFF SLC6A11 ARHGEF4
ADAMTS8 HTR1E SP3P TNNI3K PCYT1B POFUT2 FOXO4 CPTP RIC3 RPL23A TRIP11 AVPR1A TP53AIP1 CNOT1 MED31 NUP214 PCDHGA11 PLAAT2 SMG7-AS1 STX4 RSU1 FCN2 PFKFB2 GLP2R LOC57399
SPSB3 SPATA31C2 MMP1 PNLIPRP2 RAI1 RPS18 FETUB NCR2 RIOK2 PGK2 GRIK4 SLC4A10 ZNF81 VPS50 DOHH GALR1 WFS1 ZKSCAN1 CALCOCO1 PRDM9 VCPIP1 VENTXP1 EPO MVP DDX43
SLC25A31 OR3A2 ERBB3 LFNG FCGR1A TDRKH FAM204A CFAP410 MPL ATP6V1D RASAL2 BECN1 NPY4R RNGTT RAP2B TRIM10 GABARAPL3 WDTC1 SOX30 SLC9A3 PDE6C MAPK8IP3 HNF4A LAMB4 RLBP1
ZFYVE26 SPO11 TAS2R9 HTR7P1 KCTD17 TLL1 PAPOLB SPAG8 MLNR LOC100287483 KNL1 TSBP1 GPR135 JAK3 MKRN7P TEX12 RBMXL2 HEXA-AS1 ADAMTS6 OR5I1 TSC2 BPNT1 TNXB CACNA1B WNT2B
SMIM2 IMPG1 JPH2 SRP14 ARSD LPAL2 IL36R SLC35A3 NPHP1 CABP2 PTPN21 EPHA5 ITGA1 GDAP2 NEUROG3 EEF1A1 RAB6B PVT1 GPR25 NOVA2 RUBCN MIR622 AGTR2 CRX RNF13
GCKR ZER1 PIWIL2 DELEC1 UNC93A ADCY9 CSN2 KIF25-AS1 MAP1A CALD1 TCP11L1 PAQR5 ECE2 GPR37L1 NIPAL3 GHR ZNF446 PRKN PIAS1 TIGD6 PDE12 POU3F4 RFPL1 INE1 SPICE1
DOCK5 SHANK1 CRYGA GAB1 HCN2 BTN2A2 OR7E87P PTH ABCC8 NUDT7 ZNF460 CRYBG2 TAOK2 RPL41 NDUFAF5 RARS2 ANKRD53 ATXN3L DRD3 SSTR5 CEP104 APBB2 FAM182B TTPA CARD14

Down-regulated or lower (300):
AAK1, ABHD10, ABI2, ADH5, AGFG1, AGO4, AKAP10, AMMECR1, APTX, ARK2N, ARL6IP4, ARMC8, ARPIN, ASIP, ASMT, ATAD5, ATP6V0A2, AURKB, B4GALNT1, B4GALT7, BABAM1, BCORL1, BLMH, BLTP2, BRD7P3,
BRF1, BUB1, C1QBP, C2CD5, CABIN1, CACNA1S, CACNB1, CACTIN, CAPN1, CARS2, CBL, CCR5, CCT5, CDC25A, CDC25C, CDCA3, CDK1, CDK13, CDK16, CDK4, CDKL2, CENPA, CENPM, CNGB3, CNTFR,
COMMD4, COTL1, CPLX2, CPNE7, CTRL, CUL5, CYP2U1, DCAF15, DDX51, DESI1, DIAPH1, DNAJB12, DNAJC9, DPH5, DSCC1, DTNB, DTYMK, DUS2, ECSIT, EFNB1, EIF4EBP1, EIPR1, ELF2, EMC1, EMC9,
ENTR1, EPS15L1, ERCC4, ESRRA, EWSR1, EXOSC2, EXTL3, EYA3, FABP4, FAM234B, FAM66D, FAM86C1P, FANCA, FBP2, FBXL18, FER1L4, FGF23, FLJ20712, FLOT2, FOXN2, FRMD8, FSTL4, GCGR, GCNT2, GEMIN2,
GEMIN4, GEMIN7, GID4, GLMN, GMEB2, GPR32, GPS1, GRIK3, GRSF1, GTPBP3, GTSE1, GUCA1B, H2BC15, HAX1, HFE, HLCS, HS1BP3, HSF2BP, IBSP, IGFLR1, IKZF2, IL12A, IL17RC, INPP4A, IRS4,
ITCH, JPT2, KCNA2, KDSR, KLHL22, KRT35, KRT37, KRT38, KRTAP5-9, KSR1, LDHB, LOC100129250, LOC100507284, LOC730227, LOC79999, LPGAT1, LRP5L, LRRC23, LSM4, MCM3AP-AS1, MCPH1, MEPE, METAP1, METTL5, MFAP3,
MRPL12, MRPL17, MRPS16, MRPS7, MTNR1A, MVK, MXD3, MYNN, N4BP2L2-IT2, NADK, NCKIPSD, NCLN, NEUROD6, NF2, NFX1, NIPSNAP1, NIT1, NKRF, NLE1, NME5, NR2F6, NRF1, NSD1, NT5C, NTHL1,
NUP188, NUP54, NUP88, OR2S2, OXLD1, PAICS, PAPOLG, PATZ1, PCF11, PCYT2, PDS5A, PES1, PFKFB4, PFN1, PIGZ, PIMREG, PISD, PITPNB, PKNOX1, PLA2G4A, PLCB2, PLEKHA5, PLEKHH3, PMM2, PMS1,
POLDIP3, POLR2D, POP1, POP4, PPIB, PPIE, PPP3CB, PRAF2, PRAMEF11, PRDX2, PRICKLE3, PRKCG, PRKY, PTPN2, PTTG3P, PVR, PYCR3, R3HDM1, RAC3, RASL10A, RBBP9, RBMS2, REXO4, RGCC, RHBDD3,
RIF1, RIMS3, RIN3, RMI1, RPL13P5, RPL17, RPN1, RPRD1A, RPS13, RPS14, RRM2, RWDD2B, S100A5, SARDH, SCARB1, SCLY, SCN1B, SCNN1G, SDC1, SEMA4F, SENP5, SFI1, SGSM3, SH2D3C, SH3BP2,
SLC16A3, SLC19A1, SLC22A14, SLC25A10, SLC35E2B, SLC5A4, SLC5A5, SMG5, SMG6, SMO, SMYD5, SP4, SPOUT1, SPR, SRPK1, SRSF11, STMN3, SZRD1, TAAR3P, TAF4B, TCERG1, TCF12, TCTN1, TEX13B, TGIF2,
THOC5, THTPA, TIA1, TIMM9, TMEM151B, TMLHE, TNFRSF10C, TNFSF12, TOMM22, TOP3A, TTC12, TUB, UBE2D2, ULBP1, UMPS, URI1, WDR4, WDR55, WDR76, YKT6, ZBTB14, ZMYM6, ZNF287, ZNF480, ZNF839
